# USB1

Organism: Homo sapiens
Source: Harmonizome dataset CM4AI KOLF21J CRISPRi Gene Perturbation Atlas
Set type: gene perturbation
Association: gene-gene perturbation associations by differential expression of gene A following perturbation of gene B
Measurement: gene expression by RNA-seq

U6 snRNA biogenesis 1. This gene encodes a protein with several conserved domains, however, its exact function is not known. Mutations in this gene are associated with poikiloderma with neutropenia (PN), which shows phenotypic overlap with Rothmund-Thomson syndrome (RTS) caused by mutations in the RECQL4 gene. It is believed that this gene product interacts with RECQL4 protein via SMAD4 proteins, explaining the partial clinical overlap between PN and RTS. Alternatively spliced transcript variants encoding different isoforms have been noted for this gene. [provided by RefSeq, Mar 2011] (NCBI Entrez Gene Database, 79650)

Increased expression (238):
PI15, PBOV1, TRPV5, FSCN2, LRRC10B, RGPD4, KCNE4, TTLL2, PRSS36, SPDYE11, DLL4, DCAF4L1, ADRB2, PI16, SDR9C7, IGFL2, GNLY, CABP4, NANOS3, TMEM176B, HCRTR1, PGAM4, FGL1, DIO1, CAPS,
C16orf54, VPREB3, ZC3H11B, MS4A12, LOXL4, ASCL2, NLRP9, NLRP6, NLRP7, OXER1, PSD2, ZC2HC1B, PTGS1, JCHAIN, LGALS4, UTRN, RTP3, PCDHGA12, SMCO1, CTAG2, RBP4, AMIGO3, TNMD, WDR87, FAM90A12,
CCDC9B, PHF24, GNGT2, GBP4, FRG2C, ASPNAT, C1QTNF9B, FOXC1, TSPAN1, C4orf50, ANGPTL8, HTD2, ERLN, WASL-DT, TEX54, PEAK3, MEIOSIN, GARIN4, GARIN1A, H2AP, CBLIF, GASK1B, SYT15, CCDC42, PKD2L1,
AMBP, TUBA3E, MAP1LC3C, PTPRC, KLHL38, SCRG1, RLBP1, GRXCR1, CD6, OLAH, LRIT3, LTB, BLNK, C9, MTMR11, TACR2, CLDN22, SLC12A3, KCNT1, ZNF575, OR11A1, FAM167A, TCAP, TSPAN16, GPR150,
CAMK2A, MAP3K19, CXCR4, HHATL, RETNLB, TSLP, DQX1, TESPA1, KCNA2, ZNF541, GRIN1, IL27, IL25, APLNR, CPA4, P2RY13, ISLR, IDI2, SDS, TPTE2, SPHKAP, PLA2G12B, C7orf33, SCNN1B, ZC3H12D,
OCM, PRR35, ZNF843, LRRC25, KLK15, CYP26B1, PCDH12, IL1B, GAL3ST2, HS3ST6, DUOXA1, PSMA8, HEMGN, TBC1D28, KCNH3, CBFA2T3, TTC22, TSKS, ART1, IFITM10, C5AR2, TMEM86B, ITGA8, DHRS7C, TGM1,
SLITRK6, OR9Q1, DES, FKBP1C, TAS2R46, CLCA2, GREM1, SLC40A1, SLX1A, NBPF8, MEDAG, FMO3, SNRPF, BCL10, PTBP1, SLC25A38, AEBP2, BORCS8, PYY, ADGRE2, MREG, YARS1, SDF2L1, LRRC36, GSDMA,
CYP27B1, GAD2, SMCO4, STPG1, DYNLT2B, ARL3, PHKA1, CARD18, ZNF892, KCNG2, ZKSCAN1, CCDC28A, ARHGAP42, HSPA5, PYGO2, ARHGAP39, COL6A3, ADGRA2, NSUN6, YAP1, POLL, CHIC1, DNAAF10, LCNL1, DHRSX,
C9orf43, SKIC2, DHDDS, EPHX1, DMTF1, CAMKV, NUP188, PATL2, ANKRD31, ENKUR, ABCA13, CATSPERT, C5orf58, TMC8, MCCC1, MYO1F, ERICH1, CRACD, CYP20A1, ZNF114, NTF4, NKX1-2, IMMP1L, ZNF653, SERINC5,
UBAP2L, SHROOM4, FRMD3, HDAC7, SWI5, TJP3, SLC24A4, COMMD7, RPAP1, ZBTB37, RAB29, FNBP4, PSMG2

Decreased expression (97):
- STOML1 (stomatin like 1)
- DNAJC6 (DnaJ heat shock protein family (Hsp40) member C6)
- SYNJ1 (synaptojanin 1)
- PDGFA (platelet derived growth factor subunit A)
- PRDX6 (peroxiredoxin 6)
- ZNF563 (zinc finger protein 563)
- MTNR1A (melatonin receptor 1A)
- IL2RA (interleukin 2 receptor subunit alpha)
- SLC39A5 (solute carrier family 39 member 5)
- PANO1 (proapoptotic nucleolar protein 1)
- PRSS51 (serine protease 51)
- ALAS2 (5'-aminolevulinate synthase 2)
- DUSP26 (dual specificity phosphatase 26)
- LOC124906010 (uncharacterized LOC124906010)
- C1orf146 (chromosome 1 open reading frame 146)
- MUCL3 (mucin like 3)
- SPACDR (sperm acrosome developmental regulator)
- GPRASP3 (G protein-coupled receptor associated sorting protein family member 3)
- SPATS1 (spermatogenesis associated serine rich 1)
- PNLIPRP2 (pancreatic lipase related protein 2 (gene/pseudogene))
- IGSF23 (immunoglobulin superfamily member 23)
- CNTFR (ciliary neurotrophic factor receptor)
- FCGR2A (Fc gamma receptor IIa)
- TMEM132D (transmembrane protein 132D)
- ETNPPL (ethanolamine-phosphate phospho-lyase)
- OR56A1 (olfactory receptor family 56 subfamily A member 1)
- ANKFN1 (ankyrin repeat and fibronectin type III domain containing 1)
- GIPR (gastric inhibitory polypeptide receptor)
- LHX2 (LIM homeobox 2)
- KCNS1 (potassium voltage-gated channel modifier subfamily S member 1)
- SLC17A8 (solute carrier family 17 member 8)
- RELN (reelin)
- TMEM278 (transmembrane protein 278)
- ROBO3 (roundabout guidance receptor 3)
- DOCK10 (dedicator of cytokinesis 10)
- MRI1 (methylthioribose-1-phosphate isomerase 1)
- LIN7C (lin-7 cell polarity scaffold C)
- FAM43A (family with sequence similarity 43 member A)
- EPAS1 (endothelial PAS domain protein 1)
- MED29 (mediator complex subunit 29)
- HCFC1R1 (host cell factor C1 regulator 1)
- SCARF2 (scavenger receptor class F member 2)
- ONECUT2 (one cut homeobox 2)
- WDR26 (WD repeat domain 26)
- NR1D1 (nuclear receptor subfamily 1 group D member 1)
- COX6A1 (cytochrome c oxidase subunit 6A1)
- ANKFY1 (ankyrin repeat and FYVE domain containing 1)
- RYR1 (ryanodine receptor 1)
- TNS3 (tensin 3)
- USB1 (U6 snRNA biogenesis phosphodiesterase 1)
- RGMA (repulsive guidance molecule BMP co-receptor a)
- SHLD2 (shieldin complex subunit 2)
- ASAP2 (ArfGAP with SH3 domain, ankyrin repeat and PH domain 2)
- PCDH19 (protocadherin 19)
- RNASE4 (ribonuclease A family member 4)
- PRKAG1 (protein kinase AMP-activated non-catalytic subunit gamma 1)
- OCLN (occludin)
- UCHL3 (ubiquitin C-terminal hydrolase L3)
- SGTB (small glutamine rich tetratricopeptide repeat co-chaperone beta)
- SSH2 (slingshot protein phosphatase 2)
- H2AC6 (H2A clustered histone 6)
- PHETA2 (PH domain containing endocytic trafficking adaptor 2)
- EPHA3 (EPH receptor A3)
- SH3GL1 (SH3 domain containing GRB2 like 1, endophilin A2)
- POLR1H (RNA polymerase I subunit H)
- TMEM238 (transmembrane protein 238)
- SNURF (SNRPN upstream open reading frame)
- C1RL (complement C1r subcomponent like)
- RNF113A (ring finger protein 113A)
- PLAC1 (placenta associated 1)
- NLRC4 (NLR family CARD domain containing 4)
- MCU (mitochondrial calcium uniporter)
- SAMM50 (SAMM50 sorting and assembly machinery component)
- FAF1 (Fas associated factor 1)
- RTN4R (reticulon 4 receptor)
- ATXN7L1 (ataxin 7 like 1)
- LMBRD2 (LMBR1 domain containing 2)
- TNFRSF12A (TNF receptor superfamily member 12A)
- PRODH (proline dehydrogenase 1)
- MFNG (MFNG O-fucosylpeptide 3-beta-N-acetylglucosaminyltransferase)
- CCNL1 (cyclin L1)
- ATP6V0A1 (ATPase H+ transporting V0 subunit a1)
- NDUFS3 (NADH:ubiquinone oxidoreductase core subunit S3)
- ZNF707 (zinc finger protein 707)
- SLC25A10 (solute carrier family 25 member 10)
- RALB (RAS like proto-oncogene B)
- RASL11B (RAS like family 11 member B)
- EML2 (EMAP like 2)
- RAPGEF4 (Rap guanine nucleotide exchange factor 4)
- DNAJC12 (DnaJ heat shock protein family (Hsp40) member C12)
- BHLHA15 (basic helix-loop-helix family member a15)
- LAG3 (lymphocyte activating 3)
- ZNF829 (zinc finger protein 829)
- MRPS25 (mitochondrial ribosomal protein S25)
- ZNF565 (zinc finger protein 565)
- FNTB (farnesyltransferase, CAAX box, subunit beta)
- PASK (PAS domain containing serine/threonine kinase)
